Organism: Mus musculus (genes given as human orthologs)
Source: Harmonizome dataset GEO Signatures of Differentially Expressed Genes for Gene Perturbations
Set type: gene perturbation
Association: gene-gene associations by differential expression of gene A following perturbation of gene B
Measurement: gene expression by microarray

Increased expression (291):
ABO, ACOT1, ACOT12, ACOX2, ACTG2, ACTL7A, ADGRV1, ADH5, AFMID, AGTR2, AIF1L, ALDH1A1, ALG12, ALOXE3, AMMECR1, ANG, ANLN, ANXA9, AP5S1, APBA3, APCS, APOBEC2, ARAP1, ARG1, ARL6IP1,
ASB14, ASB17, ASNS, ASZ1, ATP5PD, ATP6V1G2, BARHL1, BATF2, BHMT2, BIRC5, BMP10, BMP15, BMPR1B, BRD7, CALB1, CARTPT, CCL19, CCN3, CCT6B, CDK5RAP1, CENPH, CHCHD3, CHRNA2, CLCN1, CNOT8,
CNTNAP4, COL4A4, COL5A3, COPS8, CRYBA1, CRYBB3, CTRB2, CTSS, CYP17A1, CYP24A1, CYP2C9, CYP39A1, CYP3A7, DAPP1, DAZ2, DDA1, DDX4, DMC1, DOC2A, DYSF, ECHDC2, EDRF1, EFNA1, EGFL6, EGFL7,
EREG, EVPL, FAM227B, FAS, FCRL1, FGF21, FGF6, FGL2, FOXA1, FOXD3, FOXI1, FRG1, FST, G6PC1, GABRB1, GAS6, GCM1, GCNT3, GFRA1, GINS1, GLG1, GLIPR1, GLMN, GLRA1, GLRA4,
GPR31, GPX3, GRIP1, GSTA3, GYS1, HAND2, HAO1, HBZ, HDAC9, HDHD2, HIP1, HLA-DOB, HOXA4, HOXA5, HOXB3, HOXB5, HOXC5, HOXD10, HOXD8, HSPA14, HSPA4L, HTATSF1, HTR4, HVCN1, IDH3A,
IFITM2, IL6, INTS1, ISL1, JADE1, KAT6A, KCNE4, KCNK13, KCNQ5, KDM5D, KIF20A, KIF23, KLHL9, KPNA2, KRTAP13-1, KYNU, LARP4B, LDB2, LIMK2, LOC101928761, LPL, LY6D, LYZL4, MAP4K1, MAPK8IP2,
ME1, MEA1, MEOX2, MIF, MLF1, MMEL1, MOGAT2, MORF4L2, MPZ, MRPL1, MRPL41, MRPS23, MRPS34, MS4A2, MTA1, MYBPH, MYO1B, MYO1F, MYOT, NAPG, NFYB, NKX2-6, NMNAT1, NOP16, NR0B1,
NR1H4, NUDT22, NUP155, OLR1, OSBP, OTC, OTUD4, P2RY1, P2RY2, PCDH12, PCK1, PDCD2L, PGGHG, PIK3C2G, PIWIL1, PKHD1L1, POLR3K, PON1, POSTN, POU4F3, PPP1R42, PPP5C, PRCC, PSMA7, PSMB9,
PTGIR, PTPRCAP, PYCR1, PYGB, RAG2, RBPJL, RELB, RGS18, RHAG, RHPN2, RMND5A, RPL10, RPL19, RPL3L, RPS24, RRAS, RSPO1, RWDD1, S1PR3, SAE1, SALL1, SAR1B, SCCPDH, SERAC1, SGIP1,
SIX1, SLC14A1, SLC15A5, SLC16A8, SLC25A29, SLC35F4, SLC44A3, SLC5A5, SLC61A1, SLC6A1, SMC4, SMDT1, SMTNL1, SMYD2, SNCG, SPARCL1, SPP2, SRD5A2, STC1, STK31, STRA6, STRN4, STX19, SUCNR1, SUGT1,
SUMO1, SV2A, SYCP3, SYT8, TAC1, TACSTD2, TBPL1, TBX1, TFF3, TMEM40, TMEM45B, TNFRSF13B, TNFRSF17, TPD52L3, TRAT1, TREML1, TRHR, TRIM15, TRIP12, TRMT2A, TSHZ2, TSPAN14, TSSK2, TTK, TUSC3,
UBE2R2, UBXN4, UGT2B10, USP16, USP33, UTS2, VAX2, VKORC1, VPREB1, WDR36, WDR45, WDR74, WNT3, YBX2, ZNF296, ZNRF4

Decreased expression (182):
B3GALNT1, NDRG3, LINGO1, PELI2, GSR, CNOT9, WDR5, PTK2B, RPL14, BACH2, DHX40, IL18R1, KDR, EFS, SVIL, ITGAL, TBR1, SIN3B, TMEM161A, HSP90AB1, GRIK5, CASP1, GZMM, DERL1, LRP2,
LTBP1, SPZ1, CCN4, IL5, GRIN1, CSF3, HABP4, CPQ, KCNJ3, TBCC, MORC1, PSMA8, LSR, WNT5B, FCHSD1, KLK7, KRT19, HELLS, ADGRE5, CREB3L2, ZNF276, PSCA, MC1R, PRL, CASP6,
IL17A, TGM3, ACO2, B4GALT6, TNNC2, SOD1, MGAT1, CDC42SE2, AP1AR, MLLT1, SLC25A53, CTSV, PROS1, ORC3, CACNA2D3, PTPN12, FGF2, SNRPD2, CACNG1, CD2, PLOD2, TNFRSF19, ING2, TMEM50B, CYC1,
ARHGEF18, HBEGF, TENT5C, CRISP2, UBE2C, CST11, UTP20, PARVA, RILPL2, HNF1A, SYTL1, KRTAP3-1, FASTKD4, YIPF3, AGR2, H1-0, HSPA5, ROR2, ARHGAP29, MCRS1, TSPYL1, PSME4, ICE2, PROSER2, MAP2K1,
PREPL, MYCBPAP, FARP2, APOE, STK11IP, NUDT16L1, SPIN1, FGF19, PLK3, ARFGAP3, FBXO4, DNASE2B, HMGB4, ZIC4, AGFG1, ITM2A, NDUFA10, TSHZ1, D2HGDH, PRG2, TRAF1, BAG4, TMTC4, TMED6, RNF44,
STK10, ZNF286A, SLC66A1, TRIP13, SUMF1, XIAP, TRPV6, CLEC5A, ZMIZ2, EPS8L1, ASS1, DNAH11, DNASE1, ANKRD2, PTGIS, SPOP, SPATA4, MAGI3, PAWR, MSX2, PYROXD1, IRGM, TPD52L1, NAA30, FTH1,
FARP1, ELOA, SLC10A2, SEMA4A, FGFR1OP2, TRIM47, BLVRB, TCEA3, SOX1, CELF2, RRP9, DGCR8, NEK8, LOC81691, PMVK, SPAG6, MYL11, CNTFR, BCL2L15, SS18L2, HMGCS2, PPP3CA, CSDE1, LIX1, OGT,
SCGB3A2, PSMC3, PEG3, NME1, ADM, SDCBP, MAT1A

Gene set: SCA1_Knock-in_GDS1756_231_mouse_Cerebellum tissue - 4 weeks of age
Study: GDS1756
Link: http://www.ncbi.nlm.nih.gov/geo/query/acc.cgi?acc=GDS1756
